Organism: Homo sapiens
Source: Enrichr library L1000 Kinase and GPCR Perturbations
Set type: genes differentially expressed after knockdown, knockout, mutation or overexpression of the named gene
Resource: https://clue.io/

Up-regulated or higher (300):
MMS19, PPIP5K1, NPC1L1, NTN3, ZNF324B, HNF1B, PDE11A, CSNK1D, IL5, HDGFL3, NRXN2, TMEM176B, GNG12, UBA1, SPTLC3, CBARP, USP22, AKAP3, NR6A1, MRTFA, ADGRL3, ATG14, HOXC11, ERCC2, BCL2,
CDK5RAP2, YIPF6, ABCC10, CNTFR, NECTIN1, ADAM3A, DCUN1D2, OGFR, H2BC15, SELP, DCAKD, ZNF480, BCCIP, ITGA2B, MTHFR, C19orf73, EBI3, OR7A17, MAP2K4, PAFAH1B1, ABR, AK2, GLP1R, KSR1, PMVK,
EIF2D, RAPSN, KCNQ3, FBLN2, EN2, CEP43, SPATA31C2, ZIC4, HCLS1, ABCG4, QSOX1, HTR5A, PCYT1A, FBXO4, DOCK5, GRIN2C, P2RY2, ALCAM, HDAC11, LAMA1, FNDC11, WNT4, NOP16, CD4, ABCA2,
APC, HYDIN, CHRNB4, CUEDC2, WTAP, CPLANE2, NKX3-2, PACSIN3, TNFRSF9, ZNF224, CCHCR1, ZNRD2, H3C2, NTAQ1, LAS1L, XRCC4, JAK2, C22orf31, ABCC9, LHPP, MED7, TEX28, LMX1B, NFATC3, HAND1,
ITGAX, TRAF3IP2, MTSS2, KIF24, DESI2, FGF7, CACTIN, ANKMY1, CDADC1, PI4KB, VPS37A, RPS6KA5, ZNF518A, MAPK8IP3, MAP3K7, GJB3, RBM19, NXF2, H2BC11, TUBB7P, SCAMP3, BCL10, RUNX2, FBXO22, PRMT2IP,
H1-5, ZNF155, LCOR, PF4, SREK1IP1, VNN1, PRY, POGZ, H3C7, ACSBG2, ARL14, PKD2L1, GSTM4, IFNA6, PTPN21, MCM7, GEMIN7, BMP8A, SMCHD1, RPA4, TXLNG, LUZP1, C1orf50, ZBP1, PCYT1B,
CDKN2A, SIX5, SGK2, PBX2, HES2, C1orf35, FRK, FAM193A, LY6G6D, FLJ13224, CDKL5, TBX6, GPR35, RPL18, MTERF1, PHKA1, TEC, GRIN2D, MXRA8, LOC399904, ALPI, LINC00472, MAGEA11, NACA2, KCNV2,
ZKSCAN5, SLC26A1, KLHL36, UNC5C, SPCS3, SLC25A28, P2RX3, DOC2A, H2AC13, RBFA, CD63, ADRB1, TMEM63A, PPP4C, ANKRD36BP2, KIF1C, PIDD1, LTB4R, TBC1D31, ECSIT, NEUROG3, KHNYN, MRPL18, CKLF, HTN1,
RPS3, RGSL1, GLRX3, SLC12A4, OR7E24, GALNT1, ADRA1A, SCN9A, VARS1, POLR2J, PTGDR, KLF17P1, WDR4, CACNB4, DNAAF8, TNP2, PHIP, PFKFB4, KIR3DX1, NR3C1, TMEM186, KLF5, G3BP1, ABCD4, OR7C1,
ZPR1P1, ALDH1L1, PRPS1L1, GTF3C5, SPN, CNGB3, POU3F4, ELK1, LOC100130741, TOR4A, WDR25, ANKFY1, MTMR12, H4C13, BFSP2, SP3, GAR1, SNTB2, BRAF, MLL4, CDK10, COL7A1, TEX13B, URB2, PLD2,
GON4L, NKIRAS2, SAFB, BICDL1, IQSEC3, GM2A, SYT12, TEX13A, CLEC4E, VPS53, BTBD7, ETV7, CMKLR1, LOC440792, FGF8, MOS, GALR2, RTEL1, APC2, GP6, APOBEC3F, DOCK6, TDRD1, POLR3B, TCEAL4,
RBMS2, BRF1, ZNF667, DRD2, SCARB1, NLGN3, NUP133, FOXD2, ERC1, DCAF1, HUWE1, BNIP1, PTCH2, CA8, PSAP, WWOX, BAK1, LPCAT3, SPAG8, ADAM20, THOC1, STK4, FBXO24, SOX14, PELP1

Down-regulated or lower (300):
RPL21, PTPN9, SLC25A4, IFNA16, GDAP1L1, TLL2, NSD2, RCAN3, CCDC106, KCNN2, SLC13A3, LARP1, E2F8, HECW1, NR1I2, HNRNPA3, CS, IQCH, SCN7A, AKAP9, GNPDA1, SREK1, ATOH1, METTL16, HOOK1,
ZNF355P, STK3, PBOV1, CACNG4, MTRF1, RPS18, RPS24, WSB2, TMEM121, IL22, FKBP2, DZANK1, MEN1, RPL41, GLOD4, LGALS14, RFPL2, MGMT, EEF1A1, CERNA1, TRIM48, KRT36, TRPC5, TFIP11, ZNF234,
INPP5K, KMT2D, RPS23, UCHL3, TUBA1B, PARVB, RPS12, RPL27, SLC22A14, ITPR1, FAM174B, KCNJ6, SNU13, F13B, ZSWIM1, ABCA4, MBL1P, ADAMTS20, GGTLC2, CCDC81, ZNF471, CYB561, CSPG5, TTPA, ZMAT5,
RPLP1, LOC100127972, DUS4L, DLGAP2, IFI16, SCRN3, PIP4K2A, CDK20, MCM3AP, AFM, LRRC49, OPHN1, COX7C, DDX27, PPP1CB, H2AP, REEP1, TRMT44, ANGPTL3, GFRA2, CHST8, NPHP1, CHRNB3, DARS2, DAPK2,
PRKAR2B, GALR1, GRM7, DBN1, UBE2W, TEX12, AMT, CEACAM21, NKAIN1, UTF1, SUN1, SPO11, GABRA5, TRAIP, CDC37L1, TAS2R16, THSD4, RAD51B, BMP5, CHRNA9, DNAAF11, SLC11A2, EPHA5, SPRED2, CRYGB,
POGLUT1, AMZ2, KLHL25, SAFB2, LRRC20, RPL23A, CASR, EGOT, THAP12, PAH, SCAMP4, RITA1, CLUL1, PURG, MYD88, TMEM223, CDK5RAP1, RPLP0, TSBP1, NUDT13, RPL32, COBLL1, ANKRD13C-DT, GMEB1, TBR1,
HLA-DRB4, NOP56, RPL7A, NOX3, DNMT3L, YIF1B, RPS3A, DIO1, KIF13A, MRPS16, ASCC2, NDUFB4, CCDC121, POPDC2, COL6A2, NLRP1, IFNA2, ZBTB7A, FRS3, STK32B, RPL30, CALM2, UTRN, TUBB1, CEBPB,
DVL3, REEP5, PIK3C2G, AIMP2, SLC5A6, SMARCD3, VPS33A, ZNF3, LILRA1, ZKSCAN8, ZCCHC4, ABCB11, KNG1, PLAGL2, SMAD1, CRCP, RPS10, FLJ20712, HAAO, RPL19, H3C6, C11orf71, H2BC14, ZNF214, UBE2B,
KIAA0408, HOXB3, PDC, RPS15, ARMC7, FOLH1, NCOA3, MAGEA10, JPT2, DSC3, DIDO1, SRD5A3, WASF3, MCF2, EBAG9, PRUNE1, CA5A, PSMA7, ZNF254, CIITA, H3-4, SPRY4, MED28, CDC14A, PALMD,
CTNNBL1, SAA3P, LSM14A, TMEM47, TYW2, H2AC6, GYS2, BMP4, MBOAT7, MAPRE3, SPATS2, SLC13A4, HERC4, OGDH, DND1, FOLH1B, RBM12B, EPHA3, FBXO40, POU3F2, TNFRSF10D, GNAS, FRMD8, MTHFSD, GNG4,
FLJ21369, LOC257152, RPS21, DCX, CAPZB, FDX1, TADA3, PPFIA2, NDUFB6, KRTAP5-8, FAM76A, TAF11, NDUFA2, NIPAL3, CLBA1, NOP14-AS1, PCNT, CCT8, ESD, ERC2, PPP1R3A, H1-6, ZNF835, PRRG2, COG2,
CCL16, TAF4, LBH, SPP2, HNF4A, HTR6, IFT52, ACTG1, MPI, BLOC1S1, SCGB1D1, PUS3, OSBP, PCDHA3, REM1, GPR19, INHBB, MMRN1, TTC31, NACA, CYB5B, TIA1, TMEM214, KCNMB4, SMTN

Gene list: LPAR1 knockdown 96h HT29
